# Tolcapone_NCI-H2347

Organism: Homo sapiens
Source: Harmonizome dataset Tahoe Therapeutics Tahoe 100M Perturbation Atlas
Set type: drug perturbation
Association: gene-drug perturbation associations by differential expression of gene following drug perturbation
Measurement: gene expression by RNA-seq

Tolcapone perturbation in NCI-H2347 cell line (Tahoe Therapeutics)

Increased expression (100):
PABPC1, HSP90AA1, HSP90AB1, IGFBP3, EXT1, NR3C1, ALCAM, TSC22D2, HNRNPA1, HMGA1, ELL2, FHIP1A, DSPP, MSN, TRIO, ZSWIM6, GPRC5A, TMF1, ABL2, HSP90B1, APLP2, FTL, SETD5, GBE1, ARIH1,
EIF1, VEGFA, ABTB2, LMO7, MAP4K4, ERRFI1, RCOR1, MCL1, MACC1, GPBP1, DTNA, ATP2B4, EGFR, PGBD5, VGLL3, BRD2, NR3C2, TJP1, CTNNB1, MYO6, PTK2, DST, RPL7, PPP1R15A, NEDD4L,
FAM13A, PPARD, CSNK1A1, MYH9, LAMB3, MACF1, EFNA5, SLC2A1, ZBTB38, ASAP1, NFKBIZ, SLC2A3, SMAD3, HIVEP2, AKAP13, DUSP5, ARHGAP42, DUSP10, DCBLD2, SGMS2, EEF1G, EPS8, VIM, SMURF1, GRAMD2B,
PRRC2C, SPSB1, BHLHE40, WNK1, TPM3, IL6ST, RPL19, HLA-A, CD55, SEMA3B, RSRC2, CLIP4, KTN1, EZR, DSTN, SPAG9, ARRDC3, MGAT5, WWTR1, CTBP2, MIDEAS, HELZ, DOCK5, OCLN, PPARG

Decreased expression (100):
- UBC (ubiquitin C)
- AHNAK (AHNAK nucleoprotein)
- TMSB10 (thymosin beta 10)
- GAPDH (glyceraldehyde-3-phosphate dehydrogenase)
- LPP (LIM domain containing preferred translocation partner in lipoma)
- HSPA5 (heat shock protein family A (Hsp70) member 5)
- PTMA (prothymosin alpha)
- ASPH (aspartate beta-hydroxylase)
- WSB1 (WD repeat and SOCS box containing 1)
- RPS27A (ribosomal protein S27a)
- LAMC2 (laminin subunit gamma 2)
- TM4SF1 (transmembrane 4 L six family member 1)
- KRT7 (keratin 7)
- ENO1 (enolase 1)
- SDC4 (syndecan 4)
- ACTG1 (actin gamma 1)
- EPCAM (epithelial cell adhesion molecule)
- PARP14 (poly(ADP-ribose) polymerase family member 14)
- AP3B1 (adaptor related protein complex 3 subunit beta 1)
- S100A6 (S100 calcium binding protein A6)
- TPT1 (tumor protein, translationally-controlled 1)
- LIMCH1 (LIM and calponin homology domains 1)
- TMSB4X (thymosin beta 4 X-linked)
- RRBP1 (ribosome binding protein 1)
- S100A10 (S100 calcium binding protein A10)
- CCND1 (cyclin D1)
- COL1A1 (collagen type I alpha 1 chain)
- KRT8 (keratin 8)
- TMEM263 (transmembrane protein 263)
- RPL23 (ribosomal protein L23)
- MARCHF6 (membrane associated ring-CH-type finger 6)
- RPL34 (ribosomal protein L34)
- ZNF217 (zinc finger protein 217)
- CDC50A (cell division cycle 50 P4-ATPase accessory subunit A)
- LY6E (lymphocyte antigen 6 family member E)
- H1-0 (H1.0 linker histone)
- RPL8 (ribosomal protein L8)
- NAP1L4 (nucleosome assembly protein 1 like 4)
- OGA (O-GlcNAcase)
- VCL (vinculin)
- HMGB2 (high mobility group box 2)
- POTEF (POTE ankyrin domain family member F)
- ANKLE2 (ankyrin repeat and LEM domain containing 2)
- MDK (midkine)
- NT5C2 (5'-nucleotidase, cytosolic II)
- RAD21 (RAD21 cohesin complex component)
- IFIT3 (interferon induced protein with tetratricopeptide repeats 3)
- MYL6 (myosin light chain 6)
- RBMS3 (RNA binding motif single stranded interacting protein 3)
- IFIH1 (interferon induced with helicase C domain 1)
- TBL1XR1 (TBL1X/Y related 1)
- LOC112694756 (uncharaterized LOC112694756)
- MAML2 (mastermind like transcriptional coactivator 2)
- CYRIB (CYFIP related Rac1 interactor B)
- NUCKS1 (nuclear casein kinase and cyclin dependent kinase substrate 1)
- KCNQ5 (potassium voltage-gated channel subfamily Q member 5)
- SPATS2L (spermatogenesis associated serine rich 2 like)
- GNAS (GNAS complex locus)
- SQSTM1 (sequestosome 1)
- RBM39 (RNA binding motif protein 39)
- CD2AP (CD2 associated protein)
- DDX60L (DExD/H-box 60 like)
- KDM5B (lysine demethylase 5B)
- IFI16 (interferon gamma inducible protein 16)
- CALM2 (calmodulin 2)
- RPS21 (ribosomal protein S21)
- CALU (calumenin)
- CTSD (cathepsin D)
- DDX60 (DExD/H-box helicase 60)
- FUT8 (fucosyltransferase 8)
- PDIA4 (protein disulfide isomerase family A member 4)
- HNRNPH1 (heterogeneous nuclear ribonucleoprotein H1)
- NAMPT (nicotinamide phosphoribosyltransferase)
- MYL12A (myosin light chain 12A)
- MBOAT2 (membrane bound glycerophospholipid O-acyltransferase 2)
- IFRD1 (interferon related developmental regulator 1)
- FRMD5 (FERM domain containing 5)
- HLA-B (major histocompatibility complex, class I, B)
- FBXO34 (F-box protein 34)
- ANXA2 (annexin A2)
- RIGI (RNA sensor RIG-I)
- CCNI (cyclin I)
- EIF4A2 (eukaryotic translation initiation factor 4A2)
- WTAP (WT1 associated protein)
- DDX3X (DEAD-box helicase 3 X-linked)
- ATP2A2 (ATPase sarcoplasmic/endoplasmic reticulum Ca2+ transporting 2)
- PPP2CA (protein phosphatase 2 catalytic subunit alpha)
- IER3 (immediate early response 3)
- SMURF2 (SMAD specific E3 ubiquitin protein ligase 2)
- RPLP2 (ribosomal protein lateral stalk subunit P2)
- FAM162A (family with sequence similarity 162 member A)
- LNPEP (leucyl and cystinyl aminopeptidase)
- SLC38A1 (solute carrier family 38 member 1)
- TRAF3 (TNF receptor associated factor 3)
- SP100 (SP100 nuclear body protein)
- NPC2 (NPC intracellular cholesterol transporter 2)
- ARB2A (ARB2 cotranscriptional regulator A)
- CALM3 (calmodulin 3)
- ARFGEF2 (ARF guanine nucleotide exchange factor 2)
- PDCD6IP (programmed cell death 6 interacting protein)
